Detects Preosteoblast Nanostructured Titanium GSE123282 1
Mus musculus, Enrichr library RNAseq Automatic GEO Signatures Mouse

Study: GSE123282
Set type: genes differentially expressed between conditions of a GEO RNA-seq study

Up-regulated or higher (250):
1700020L24Rik, 2810025M15Rik, Acot7, Actg2, Agpat4, Aldh3b1, Alg1, Amdhd2, Ankrd54, Antxr2, Aph1a, Arhgdib, Arhgef3, Asl, Atox1, Atp6v1c1, Azin2, B3galnt1, Bad, Bag2, Bnip3, Borcs6, Ca13, Calml4, Calr,
Camkk1, Capns1, Carhsp1, Ccdc80, Ccnd1, Cd80, Cd82, Cdc42ep4, Cdc42se2, Cdipt, Cdpf1, Cgref1, Clmb, Clp1, Commd6, Commd7, Cops9, Cotl1, Cpq, Csnk2b, Ctsk, Cttn, Cyb561d2, Cyth1, Ddah2,
Ddrgk1, Dhrs7, Dnlz, Dtx4, Dusp28, Dut, Dyrk3, Ecsit, Edem2, Eef1d, Eif3d, Eipr1, Elp5, Esrra, Eva1c, Fabp5, Fam114a2, Fam131b, Fam20b, Fkbpl, G6pc3, Gcnt4, Gde1, Glod4, Gm10193,
Gm10240, Gm12183, Gm12669, Gm13328, Gm13370, Gm14117, Gm14388, Gm14434, Gm14519, Gm15542, Gm15596, Gm17538, Gm1818, Gm18588, Gm20517, Gm20683, Gm42674, Gm4366, Gm5913, Gm6206, Gm6286, Gm6505, Gm7902, Gm8127, Gm9517,
Gm9531, Gm9892, Gnptg, Gpat3, Gpn2, Gpr137b, H2-T22, H2az2, Hectd3, Hic1, Hilpda, Hinfp, Hsdl2, Hspa2, Iah1, Icmt, Idh2, Ifi30, Ifit3, Igtp, Il10rb, Il6, Ing1, Jdp2, Jkamp,
Kansl2, Kcnn4, Lamtor3, Lars2, Lgals3, Lima1, Lime1, Lpin1, Lrp12, Lrrc57, Lsm4, Lsm7, Ly6a, Mapkapk3, Mcfd2, Met, Mettl6, Mien1, Mlec, Mmp19, Moap1, Mocs2, Mgat1, Mpc1, Mrip-ps,
Mrrf, Mtrnr2l7, Myd88, Nmi, Ndufaf2, Ndufv3, Nnmt, Npc2, Nphp1, Nup62, Oard1, Ostm1, P4ha1, P4ha2, P4hb, Pafah1b3, Pagr1b, Pakap, Papss1, Pcyt1a, Pdk1, Pdpn, Pes1, Pgm2, Phf23,
Plscr1, Pole3, Prxl2c, Psmb10, Psmg3, Ptges3-ps, Rab11b-ps2, Rab31, Rab3il1, Rdh11, Rnf19a, Rpap3, Rpl3-ps2, Rps2-ps10, Rsl1, Rsl24d1, Rspo2, Rxrb, Ryk, Sema4c, Serpina3g, Sertad1, Sertad3, Shisa4, Slc16a1,
Slc25a44, Slc2a1, Slc39a1, Slc66a2, Smdt1, Smpdl3a, Sntb2, Xdh, Sqor, Srrd, Srxn1, St6gal1, Stub1, Suox, Syk, Taf12, Tbc1d10a, Tbc1d22a, Tbcb, Tcea1-ps1, Tcta, Thap7, Thoc3, Tm2d2, Tmem11,
Tmem129, Tmem242, Tmem38a, Tmem38b, Tmem45a, Tmem98, Tmt1a, Tpm2, Tram1, Trex1, Tspan9, Tuba1c, Ubc, Ube2n-ps1, Unc50, Uqcc1, Usf1, Vipas39, Wipi2, Yaf2, Yipf1, Zfand2a, Zfp105, Zfp747, Zfp954

Down-regulated or lower (250):
1700084J12Rik, 2310057M21Rik, 2610008E11Rik, 4930526A20Rik, 5730480H06Rik, 9330151L19Rik, 9930111J21Rik2, A330044P14RIK, AC132444.6, AC182748.3, Acad9, Acer3, Acvr2a, Ago3, Alg6, Angptl3, Ap1s3, Apc, B3galt2, Bcap29, Bclaf3, Bicd1, Bltp1, Brca2, Brd10,
Brwd3, Calb1, Caps2, Capza1b, Ccdc30, Ccdc66, Ccp110, Cd2ap, Cd300lg, Cdc73, Cenpc1, Cenpf, Cep295, Ces2b, Ces5a, Cmah, Cpa6, Cspp1, Cyp4x1, Diaph2, Dpp10, Eid3, Eif5b, Epha5, Evi2,
Far2, Fcho2, Fgd4, Foxp2, Fubp1, Gal3st3, Gbp5, Gin1, GM10038, Gm10163, Gm10780, Gm11960, Gm12630, Gm13666, Gm13722, Gm14296, Gm14308, Gm14391, Gm14410, Gm14416, Gm14443, Gm14735, Gm14760, Gm14780, Gm15429,
Gm17131, Gm17132, Gm17174, GM17555, Gm17655, Gm18716, Gm2026, Gm21244, GM21750, Gm21769, GM21897, GM21962, Gm29036, Gm3052, Gm37102, Gm37515, Gm38356, Gm42669, Gm42718, Gm42785, Gm42927, Gm43540, Gm43960, Gm44578, Gm44715,
Gm44984, Gm45038, Gm45105, Gm4631, Gm5141, Gm5316, Gm57858, Gm6211, Gm6264, Gm6480, Gm6483, Gm650, Gm6644, Gm7416, Gm8174, Gm8956, Gm9776, Gpr21, Gpr37, Gpr82, Gprin3, Gria3, Grk1, Grk4, Gsg1l,
H2ac7, Hectd2, Hnrnpa2b1, Hpgds, Igsf11, Il5ra, Insrr, Ints6l, Itgb6, Kcnab1, Kctd4, Krit1, Leng8, Lpl, Lrif1, Luc7l2, Pcm1, Mbd5, Mdga2, Megf11, Mki67, Mmp12, Mob1b, Mrgprc2-ps, Msh3,
Msh4, Mss51, mt-Atp6, mt-Co2, Mterf3, Mzf1, Neil3, Nexn, Nfat5, Nfxl1, Nipbl, Nktr, Nkx2-1, Nlrc3, Nnat, Ogt, Omg, Opcml, Or51ab3, Paox, Pcdhga10, Pcdhga11, Pcdhga5, Pcdhga6, Pcdhgb1,
Pcdhgb4, Pcdhgb5, Phex, Pisd-ps2, Pkib, Pou3f3, Pou5f2, Prkag3, Prl8a1, Psg16, Ptbp2, Ptpn4, Rbm26, Rdh1, Reg2, Rfx3, Rhox8, RP23-145I16.3, Rpl6l, Rsbn1l, Rsf1, Sacs, Scai, Scml2, Skint8,
Slc13a1, Slc6a20b, Slco6c1, Snapc3, Spaca6, Srsf11, Ssbp2, Stxbp5, Swt1, Sycp2, Tasor2, Tent2, Tet2, Tgfbr3l, Tia1, Tial1, Tlcd5, Tle2, Tmcc1, Tmtc3, Tnfrsf22, Lcp1, Traf5, Trim5, Tut4,
Ubn2, Ubxn2b, Uggt2, Ulk3, Usp17la, Usp29, Usp34, Uvssa, Vmn2r29, Blm, Xkrx, Zbtb20, Zdhhc21, Zfc3h1, Pex1, Zfp280c, Zfp280d, Zfp329, Zfp488, Zfp697, Zfp865, Zfp932, Zfp950, Zkscan2, Zmat1
